Organism: Mus musculus
Source: Enrichr library Gene Perturbations from GEO
Set type: genes differentially expressed after knockdown, knockout, mutation or overexpression of the named gene
Resource: http://www.ncbi.nlm.nih.gov/geo/

Up-regulated or higher (332):
1200015M12Rik, 2310061I04Rik, Acsl6, Actc1, Actn2, Acyp2, Adcy2, Adh1, Adipor2, Aimp2, Ak1, Alb, Amfr, Ank, Ankrd2, Anp32b, Anxa11, Apoa2, Apobec2, Apod, Aqp1, Arpc5l, Art3, Asb11, Asb5,
Atp1a2, Atp2a2, Atp5f1a, Atp5f1b, Atp5mc1, Atp5mc3, Atp5me, Atp5mf, Atp5mj, Atp5mk, Atp5pb, Atp5pd, Atp5pf, Atp5po, Bin1, Btbd1, Ca14, Ca3, Cacna1s, Cacng1, Camk2g, Capza2, Casq1, Cav1, Cdc34,
Cfd, Cfl2, Chchd1, Chchd10, Cisd1, Ckmt2, Cmbl, Cmya5, Coq8a, Coq9, Cox4i1, Cox5a, Cox5b, Cox6b1, Cox6c, Cox7a1, Cox7a2, Cox7c, Cox8b, Coxfa4, Cryab, Csrp3, Ctbp1, Cyc1, Cyp2e1,
Ddx1, Dennd5a, Dhrs11, Dlat, Dmpk, Dvl1, Dynlrb1, E430024C06RIK, Eif4g3, Eif5, Eno3, Esam, Fam162a, Fbp2, Fh1, Fhl1, Fkbp3, Fkbp5, Fxr1, Gas6, Gdpd3, Ghitm, Cycs, Gm11702, Gm12191,
Gm13430, GM19558, Gm2606, Gm3150, Gm5805, Gng5, Gnpat, Got2, Gpi1, Gyg1, H1f2, H2-L, H3f3b, Hacd1, Hadha, Hba-a2, Hbb-b1, Hhatl, Higd2a, Hint1, Hk2, Hras, Hrc, Hspb2, Idh2,
Ifi30, Ifrd1, Itm2b, Bri3, Itpr1, Kcna7, Klhdc3, Ktn1, Lamp1, Laptm4a, Ldb3, Ldha, Lgals1, Lmcd1, Lmod2, LOC100044627, LOC100503721, Lpin1, Ly6c1, Map2k3, Map2k6, Map4k3, Map7d1, Mapkapk5, Mcl1,
Mdh1, Mdh2, Mgat4b, Micos13, Mid1ip1, Mknk2, Mlf1, Mlxipl, Pfn2, Mpz, Mrpl30, Mrpl42, Mt1, Mt2, Mup7, Mybph, Myh1, Myh2, Myh7, Myl2, Myl3, Mylpf, Myo18a, Myom1, Myom2,
Myot, Myoz2, Naca, Nap1l4, Ndufa1, Ndufa12, Ndufa13, Ndufa5, Ndufa6, Ndufa8, Ndufa9, Ndufab1, Ndufb10, Ndufb11, Ndufb3, Ndufb5, Ndufb6, Ndufb8, Ndufb9, Ndufs1, Ndufs2, Ndufs3, Ndufs5, Ndufs6, Ndufs7,
Ndufv1, Ndufv3, Nfe2l1, Nfkbia, Nme2, Noct, Nos1, Nploc4, Nsfl1c, Nudt3, Nutf2, Ogdh, Pabpc4, Pacsin3, Padi2, Parp3, Pbxip1, Pdcd5, Pdha1, Pdhb, Pdk2, Pfkm, Pgam2, Pgap4, Pgk1,
Pgm2, Phlda3, Pkm, Plekhf1, Plin4, Plpp1, Polr2l, Ppp1cc, Ppp1r14c, Ppp1r3c, Pptc7, Prkar1a, Prkcq, Prxl2b, Psenen, Psmb7, Psmc2, Psmc3, Psmd1, Psmd2, Psmd6, Ptp4a3, Pttg1, Pmp22, Qrich1,
Rad23b, Ramp2, Rbm38, Rcsd1, Rere, Rgcc, Rgs5, Rhob, Rhoq, Rilpl1, Rnf115, Rpl26, Rpl36a, Rpl39, Rpl3l, Rpl4, Rps23, Rras, Rwdd1, Ryr1, Samd4, Samm50, Cd36, Scn1b, Sdha,
Sdhc, Serpina1c, Serpinb6a, Serpine2, Sh3bgr, Slc16a3, Slc25a11, Slc25a4, Slc2a4, Slc38a2, Slc47a1, Smr2, Smyd2, Snta1, Xdh, Sparcl1, Speg, Spns2, Stbd1, Strn3, Sult1a1, Sumo2, Sun2, Synpo2, Sypl2,
Tcea3, Tecr, Timp4, Tmod4, Tnks2, Tnnc1, Tnni1, Tnnt1, Tpi1, Tpm2, Tpm3, Trim54, Trip10, Tspan3, Ttn, Tuba8, Ubac1, Ubr5, Ubxn1, Ugp2, Uqcr11, Uqcrb, Uqcrc1, Uqcrc2, Uqcrfs1,
Uqcrh, Usp47, Vcp, Vdac2, Vdac3, Wasf2, Wnk1

Down-regulated or lower (268):
Gm8225, Gm16409, Tcap, Cdc42, Fth1, Sar1b, Tnnc2, Sqstm1, Rpl37a, Skp1, Tmbim6, Glul, LOC630855, Rack1, Stat5b, Thbs4, Bex1, Slc25a47, Hpx, Lyz1, Rpl38, Atp6v1g1, Got1, Plg, Serpinc1,
BC094435, Ftl1, Gpt2, Cavin4, Pkia, Cox6a2, Eno1b, Rps3, Prnp, Cyp27a1, Plaat3, Fgb, Lpl, Etfb, Irs1, Gm12481, Selenow, Prelp, Hp, Rpl19, Ckm, Tmem37, Pxmp2, Gm13363, Acads,
Actb, Gm16374, Rbfox1, Rplp0, Rps17, Gstk1, Btg2, Cst3, Echs1, Ulk1, Scd1, Ephx2, Chchd2l2, Gstm1, Rab12, Ctss, Slc25a25, Gstm2, Atp2a1, Iscu, Herpud1, Mup3, Tuba1b, Adipoq, H2-Eb1,
Ubb-ps, Park7, Col1a1, Hpd, Gadd45g, Fxyd1, Eef1g, Acsl1, Pfkfb3, Lyz2, Bckdhb, Apoe, Cebpd, Dcn, Odc1, Itih5, Clip1, Twf2, Gabarap, Zfand5, Ypel3, Tle5, Ddi2, Rpl41, Rps5,
Rps8, Pfkfb1, Rpl13a, Reep5, Rps12, Oxct1, Gys1, Dusp26, Gpam, Anxa5, Col6a1, Gatd3a, Cyp3a11, Sdhb, Mup10, Anapc5, Pgrmc1, Me1, Col3a1, Atp5f1d, Asnsd1, Rab10, Nnat, LOC100048552, Myf6,
Rtn2, Chac1, Art1, Fabp3, Nipsnap2, Serpinf1, Gm12508, Rpl31-ps12, Actn3, Ech1, Gpx3, Rps15, Tacc2, Ctsb, Rpl34, Ube2g1, Mpc1, Ppp1r1a, Alad, Myh4, Rbp7, Rps26, Ctsl, Gm10268, Acox1,
Eef1a1, Arg1, Map1lc3a, Etfa, Tnnt3, Oaz1, Rps7, Glo1, Dpt, H19, Rpl18, Gabarapl1, Nr4a1, Lum, Gpcpd1, Cbfb, Serping1, C1qa, Fbp1, Fmod, Retnla, Nrap, Cib2, Slc12a2, Ces1c,
Rpl28, Apoc3, Eif4a2, Stard10, Pnpla2, Tpm1, Jun, Klf9, Pvalb, Fn1, Rpsa, Klf2, Pon1, Gapdh, Bnip3, Krtap8-1, Hsp90ab1, Pdlim3, Ybx3, Ctsd, Elob, Ubald2, Fabp1, Eif3f, Tsc22d3,
LOC100503055, Psmd8, Sparc, Gm10709, Rplp1, Rpl23a, Eef2, Map1lc3b, Gpx4, C3, Cd74, Aldh1a1, Creg1, Atl2, Rpl35a, Myl1, Ppp1r15a, Amd1, Dgat2, Pcca, Slc25a33, Neat1, Rpl9, Rps16-ps2, Crip1,
Srpra, Slc27a2, Oaz1-ps, Col1a2, Fgg, Hspb1, Clu, Gsn, Eef1a2, Trf, Selenop, Cd99, H2-Aa, Acaa1b, Rps3a1, Apoc4, Ddit4l, Rpl17-ps10, Uba52, Tmem140, Gm4076, Msrb1, Gm6402, Plin2, Phyh,
Apoa5, Slc25a22, Txnip, Ass1, Cnbp, Ubc, Cog6, Rps2, Rps6-ps4, Apob, Rpl10, Aldoa, Acta1, Acadm, Oat, Ahcy, Gnmt, Tmem100

Gene list: Gys1 KO mouse GSE2198 sample 2458
Study: GSE2198
